PYHIN1
Homo sapiens, Harmonizome dataset LINCS L1000 CMAP CRISPR Knockout Consensus Signatures

pyrin and HIN domain family, member 1. The protein encoded by this gene belongs to the HIN-200 family of interferon-inducible proteins that share a 200-amino acid signature motif at their C-termini. HIN200 proteins are primarily nuclear and are involved in transcriptional regulation of genes important for cell cycle control, differentiation, and apoptosis. Downregulation of this gene is associated with breast cancer. This protein acts as a tumor suppressor by promoting ubiquitination and subsequent degradation of MDM2, which leads to stabilization of p53/TP53. Alternatively spliced transcript variants encoding different isoforms have been described for this gene. [provided by RefSeq, Aug 2011] (NCBI Entrez Gene Database, 149628)

Link: https://ncbi.nlm.nih.gov/gene/149628
Set type: gene perturbation
Association: gene-gene associations by differential expression of gene A following perturbation of gene B
Measurement: gene expression by L1000 assay

Increased expression (249):
RPS4Y1, EIF1AY, KDM5D, MAP7, LOXL1, CXCL14, ATP6V1D, MMP1, PCK1, TPSAB1, GPX1, MXRA7, ADIRF, CXCL13, IGFBP5, GNG11, ASPN, DDX3Y, NNMT, CXCL9, SLC6A8, PTK2, FSTL1, AKR7A2, GNAS,
FAM162A, CD320, CHKB, TMEM126B, SCD, RPA3, PMP22, TSPAN4, PLIN1, TIMP3, LSM5, COL5A1, ADAMTS1, RNASE1, DYNLT1, LDOC1, LUM, JCHAIN, XPO7, SLCO4A1, GJA1, REXO2, LRRC17, IDO1, CXCL11,
FST, FASN, FKBP11, PRDX4, NINJ2, PHACTR2, CDK2AP1, SELENOP, PFKL, PLTP, ADAMDEC1, FAM30A, FIS1, PCLAF, HERPUD1, VCAM1, POLE2, TIMM22, HEBP2, RPS5, CHST12, ADIPOQ, RBX1, HMGB3, ECI2,
TCF4, FABP4, NDUFB6, SLIRP, PERP, TMEM14B, TBC1D16, FGFR3, COL6A2, AKR1C3, CTSK, TAX1BP3, MPC2, CKS2, PLA2G2A, KRT6B, ENPP2, DAAM2, USP9Y, RAB38, FRZB, CCL19, COX7A2, NUDT1, CNN3,
MMP11, RGS5, COL5A2, SERPINF1, MRPL12, GREM1, SAR1B, GUCY1A1, S100A2, BEX3, ASPH, EEF1E1, NME3, PLXNC1, GNG10, NDUFB2, ID1, NXN, SSR4, HOPX, AMDHD2, MARCKS, REG1A, COMP, UQCR11,
DAB2, CALD1, COBLL1, NDUFB3, EVL, PLAAT3, POLR2L, CLEC3B, PGGHG, STK39, GNA11, EML3, SKP2, METTL5, LOX, ATP6V0E2, NUPR1, COMMD8, PLS3, GZMA, CD209, CCL13, KRT6A, SAMSN1, HBQ1,
CYB5A, CDKN2A, SNAI2, PSMD10, PIN1, TXLNA, LRRC15, CENPU, SLC25A1, SNRPG, SLC37A4, CRIP2, TCEAL9, SREBF1, TTR, PHTF2, NME4, SH3BP4, SLC25A14, SLURP1, TFEC, MAN2A1, RTL8C, CCL8, PRKAR2B,
GTF2A2, RSAD2, CRYL1, NRGN, CBX1, DCK, PCNA, SLC66A2, MS4A6A, SPARC, PDCD10, PPP1R1A, MTMR1, E2F2, TMEM158, NPY, TYMS, TIMM13, CXCL10, PTTG1, NDUFB7, MIR22HG, UQCRQ, SLC39A14, GSTO1,
RWDD1, TNFRSF14, TXNDC9, CSTF3, SLC16A1, TIMM8B, ENPP1, GRK2, TENT5C, MZT2A, CASP2, TGM3, SMAD7, PPARG, FAM13A, GAA, SPINK2, SEMA6A, COX7B, NDUFC1, DUT, MAF, RPL10, SLA, POLR2F,
GALNT1, CIDEA, PFN2, SLC20A1, ATF1, AMD1, BASP1, F13A1, LSM2, PGAM1, SUMO3, CRY1, PCYT2, P4HTM, LYPLA1, EIF4A3, AKT1, GZMK, UGT2B17, ATP5MF, SKIC2, EXOSC4, RAMP1, RIN2

Decreased expression (250):
XIC, SMC1A, SSBP2, SPRED2, SORL1, DHRS2, GPRC5A, GPM6B, RAD23B, S100P, CXCL5, PSMD4, KYNU, NLGN4X, AKAP12, PAK1, C7, DMD, NIBAN1, GABRP, TNFAIP3, PHLDA1, TSPAN8, MMP7, PBX3,
NLRP2, NEFH, DDX11, FBP1, PTPRZ1, MATN2, ARID4A, RELB, IER5, AGR2, ERAP2, AZIN1, JAK1, LRP4, BIRC3, CYP4B1, HOMER1, SOBP, CNR1, MYBPC1, DHRS3, ELF1, PELI1, LAMP3, SCGB2A1,
GAP43, CALB1, FABP7, FXYD5, PDIA3, PADI2, MPO, LCN2, BAX, SYBU, IKBKE, LY75, MSMB, PRPF4, ROBO1, DLST, IL2RG, PTGES, PLIN2, SRPX2, NFATC3, ALDH5A1, NCOA3, TCF7, ALDH1A3,
PRUNE2, CSRP1, ADGRL2, ALDH3B2, FLRT3, PRKCA, WNT5A, UBA1, GALNT6, SLC12A2, RNASET2, PACSIN2, CD1E, KCNJ16, FA2H, HSPA8, GAREM1, PMP2, CCL20, AQP3, DKK1, ERP29, GATM, TRAPPC2, CLIP2,
ELOVL2, TMED9, SLC1A1, GAPDH, CLDN10, TCEAL2, NES, TNIP1, CREB3L1, GNA14, SRPRA, MLPH, PSAP, DNAJC7, ATXN7L3B, TNNC1, SCG5, CRABP2, ATP1A1, ACTA1, TMC5, ITGA5, RCBTB2, SLC4A4, NAP1L2,
ABLIM1, U2AF1, TTN, STS, TFAP2C, TSC22D1, TAOK3, IL1R1, BMP7, GRAMD1C, MAP1B, LGALS3BP, HSPA12A, CXCL3, SULT1A1, FOXE1, ZMAT3, PEG3, FHOD3, DYNC1H1, NEBL, CYP1B1, ATP1A2, GNAQ, CHD7,
PUF60, NPTX2, GPC3, CDH3, NQO1, MEIS2, BAG3, ATF3, MX1, TUBB2B, EGR2, SLC39A8, GUCY2C, ALCAM, PTBP3, PID1, CES1, RPS6KA1, UST, SLC2A10, RIPK2, BCL3, ACTG2, PLP1, ADGRG2,
KLHL41, PCDH9, HSPA5, PEA15, PLLP, CD1B, SLIT1, IRS2, FOXO3, HUWE1, HSPA9, SLC67A1, CEMIP, LCP1, TMBIM6, MVP, GREB1, CLDN8, HIRA, MSLN, ANXA6, GATAD2A, AOX1, USP9X, GABARAPL1,
SALL1, PRPF19, COL4A3, TREM1, KDM6A, CXCL8, HYOU1, EIF2AK3, CTSS, AOPEP, ABCG2, IRF9, ERP44, CDKN1A, SYNM, DEPTOR, SMPX, NTRK2, FZD10, ADGRE5, FOXL2, RAB11FIP1, GNA13, KPNA4, ANO1,
NAV2, NRCAM, SLC26A4, IFI16, TPBG, TRAF4, PAPPA, TIMP1, TCF21, ARL14, ARIH1, RETREG3, PPM1H, PTHLH, SP140L, CD74, KDM5C, HBB, EDNRB, DDR2, FKBP10, INAVA, TRIB3, SPRY2, RNF128
